# Shox2 (DataSet_11_125)

Organism: Mus musculus
Source: KnockTF
Method: differential expression after knockdown or knockout of a transcription factor or cofactor; direction is not given

Most changed genes, in the source's order (200):
Eif2s3y, Uty, Kdm5d, Ddx3y, Hoxd13, Shox2, Rxfp2, Hoxa13, Hsd3b6, Sall1, Osr2, Sft2d1, Kera, H3f3a, Cbln2, Rps7, Gdf5, Cdh10, Rspo3, Commd2, Npm1, Bhmt, Lgals9, Prokr2, Ifna5,
Rarres1, Fv1, Atp6v1g1, Lrrc32, Tox3, Zic2, Meox1, Wif1, Ca2, Vmn1r159, Pcdhb21, Rdh10, Zic3, P2ry1, Me1, Fign, Apol9a, Hoxd12, Dach1, Or8b37, Alas2, Sp140l1, Sco2, Cyp26b1, Thsd7a,
Grin3a, Ermardl2, Cyp2a22, Magea2, Gbe1, Rhox4g, Zfp184, Tbx4, Tfam, Rnd2, Gria2, Hes1, Pde7b, Ube2f, Kitl, Zfp949, Cd200, Fgf2, Fndc1, Msx1, Pcdh10, Acta1, Pcdhb13, Zfp955a, Adh1,
Raet1d, Sec11c, Rspo1, Eif4a3, Pcdh9, Chrdl1, Ntn1, Ihh, Pgm3, Tbx2, Cela2a, Pcdha3, Mrpl21, Naa10, Trim21, Pcdh7, Pcdhb18, Mgp, Il27, Ppargc1a, Epha7, Mkx, Ephb1, Slc14a1, Nr2f1,
Tbx18, Supt4a, Vangl1, Kel, Zfp738, Rassf4, Slco3a1, Fn3krp, Vsnl1, 1700003F12Rik, Accs, Mrpl33, Lhx2, Grifin, Or5p52, Rps11, Hoxd11, Map3k5, Ebf1, Tmem69, Magt1, AY358078, Zkscan2, Zfp942, Pcdhga8,
Mrgpra2a, Trim43c, Tmem126a, Cited1, Atf1, Inpp5f, Runx2, Hoxd10, Pvr, Nrp1, Slc35a1, Fbl, Lrba, Pcdh17, Vasn, Pcdhb16, Anxa4, Plek, Pisd, Rrp7a, Arfgap3, Mif4gd, C1qtnf7, Dusp3, Myl1,
Ube2i, Nkx3-2, Ap1s2, Gjb6, Pgf, Sfi1, Atp5po, Nxpe4, Dlx1, Zfp503, Siae, Frem2, Gm14744, Ndufs6, Gabra3, Klhl4, Sorcs3, C1qtnf3, Cdh6, Cpap, Dapp1, Adamts18, Ptprb, Smoc1, Cd302,
Hand2, Fam32a, Popdc1, Slc7a1, Acot8, Plgrkt, Haus3, AI987944, Kcnd2, Moxd1, Or14c46, Dohh, Nup62cl, Or52b3, Fau, Hdhd3, Bola3, Kcnd3, Trmt13, Ermap, Raet1e, Ccbe1, Sephs2, Fmo1, Myl4
